Gene set: Trehalose
Species: Homo sapiens
Database: Enrichr library LINCS L1000 Chem Pert Consensus Sigs
Set type: genes differentially expressed after treatment with a drug or compound
Resource: https://maayanlab.cloud/sigcom-lincs/#/Download

Up-regulated or higher (246):
PAEP COMP S100A4 ZNF232 ZNF586 HOPX MFAP4 CAVIN3 ANOS1 CISH LPCAT1 RBM34 MMP2 LTBP4 DDX3X DNAJA3 SCRG1 TM4SF4 PBX3 INHBA NINJ2 IGF1R RUNX3 NUP85 POP7
RTN2 NXN BMPR1A COL8A1 STAT3 HPR ID2 LIMK2 ST6GAL1 INPP4B HOXB2 HOXC10 AOPEP SPHK1 EPYC CRLF1 KRT7 SNAI2 SPINK1 SDC2 FOXD1 MSLN LAMA4 ADIRF IDH3A
COL10A1 SMC1A OLFML2B MRPS30 DUSP7 SLC20A1 TPD52 VPS72 REC8 AMIGO2 SRSF1 MRPL19 GSTT1 ELN MAEA C1QA GPR88 CRIP2 RUNX1 NBPF10 TEFM TBC1D2B SLK CALCA MBOAT7
AEBP1 CDCA4 TMEM14A NLGN4X COL4A1 SERPING1 HOXA11 PRPSAP1 MRPS2 SASH1 PDGFRA CLU PLXNA2 PURA HSPB8 SUV39H1 PCDH17 TMEM100 CPT1A EXT1 FUT1 TM9SF3 COL16A1 MAP4K5 DOCK4
TGFBR2 COL3A1 WASL NPAS2 EPHA3 DUSP12 COL9A3 FASTKD3 TWIST1 C1QB PBK RGS3 PDE10A CP MGLL COL5A2 MCM7 UGT2B4 MPPED2 CDIPT PPP2R5E HEATR1 ABCB4 BCAR3 CDH11
FLRT2 EIF1AX CD40 SLIT2 PLXND1 ANGPT1 CPS1 RBPMS SLC30A1 CCL8 COL5A1 DHX15 SLC26A2 CCND1 PDLIM2 SOWAHC PIEZO2 DPP4 COLEC12 LTBP2 KANK2 PTGIS BGN RBM6 SMAD7
TENT4A ABCC5 DAAM2 LPIN2 AMDHD2 CALD1 ASPN ZNF532 ISLR PPP1R3C U2AF2 FIS1 PMEPA1 BRD4 LBP RAD9A RAB8A RARRES2 ITGB1BP1 TCF12 TSEN34 PRKCZ FZD2 SGMS1 TNK2
USP7 PCNA GAS1 REX1BD C4BPA LOXL2 CGA PSMD11 FOXF1 MID1 ADCY9 BPGM ANKRD10 SMAD6 COL4A2 DDX39A AHNAK2 LGR4 HOXC6 APCS DNTTIP2 NNMT PWP1 ST6GALNAC5 EDNRA
SLC14A1 HAPLN1 TFAP2C PALLD CDKN2A EFEMP1 FBN1 CREB1 ZBED2 DOCK9 EVA1B PHACTR2 GNPTAB CFH CFHR2 MN1 PGF MDFIC UBE2S GOLPH3 CSRP1 SPON1 CDC45 HOXB6 RPL10
TYMS MBP ATF1 EPHB3 NAT1 SNRK SECISBP2L TTYH1 EMP2 NOTCH1 WNT5A PROCR GC PDGFRL PIR CALHM2 POGLUT2 MFAP2 FBXO2 GZMA CCNB1

Down-regulated or lower (243):
ACE2, ACTA2, ADD3, ADM, AFP, AK4, AK5, ALCAM, ALDH5A1, ALOX5, AMACR, AMPD3, AOC1, APOBEC3B, AREG, ATF3, ATP8A1, AZGP1, BCAS3, BCL2A1, BEX1, BEX4, BIN1, BIRC3, BPI,
BTG2, C3, CADPS2, CAMK2N1, CAPN3, CASP10, CAST, CCL20, CCNG1, CD74, CD9, CDC42, CDH3, CDKN1A, CEACAM6, CEACAM8, CKAP4, CKB, CLCA2, CLCN3, CLDN7, CLDN8, CLEC5A, CNN1, COCH,
COQ8A, CRELD2, CRISP3, CRYAB, CRYBG1, CST3, CST7, CSTA, CTNNA2, CTSH, CXADR, CXCL5, CXCL8, CYBB, DCTD, DDIT4, DEAF1, DEFA4, DKK1, DLK1, DMBT1, DNAJC12, DNMT3A, DOP1B, DPEP1,
EMX2, EPB41L4B, EPCAM, EPS8, FABP7, FAM171A1, FCGBP, FCN1, FHIT, FOLR1, G0S2, GADD45A, GALC, GALNT12, GALNT3, GALNT6, GCA, GDF15, GNAS, GPR18, GPR65, GRB7, GYPC, HACD1, HBD,
HK3, HLA-B, IFITM1, IKBKE, IL1RN, IL2RG, ITFG1, JARID2, KCNJ16, KCNQ1, KCTD12, KL, KRT19, KRT5, KYNU, LCN2, LCP1, LEFTY1, LGALS2, LILRA2, LRP2, LSM5, LTF, LY75, LYZ,
MAL, MAOA, MAPK13, MARCKSL1, MGAM, MKNK2, MMP12, MMP7, MMP8, MRPS33, MS4A1, MS4A3, MSMO1, MYB, MYLK, MYOM2, NEBL, NEO1, NRN1, OLFM4, PADI2, PAK1, PAN2, PCCA, PCP4,
PDP1, PDZK1IP1, PFKL, PGAP3, PI3, PIGP, PIP, PLA2G4A, PLAUR, PLBD1, PLEKHB1, PLIN2, PLSCR1, PPM1H, PPP1R9A, PPP2R3A, PRAME, PRG2, PRKAR2B, PROM1, PRPF4, PRUNE2, PTPRK, PTPRO, PTX3,
PXN, QDPR, RAB38, RARRES1, RBM47, RBP1, RCAN1, RELN, RETN, RGS4, RNASE6, RNH1, RUBCNL, S100A12, S100A7, S100A8, S100A9, SATB2, SERPINA1, SERPINA3, SERPINB2, SERPINI1, SGK1, SH3BGR, SLC15A2,
SLC25A36, SLC2A3, SLC5A6, SLC6A8, SLCO4C1, SMAGP, SPINK5, SPINT2, SPRR1B, STAT1, STC1, STEAP1, SVIL, SYT1, TACSTD2, TARBP1, TBC1D4, TBC1D9, TCL1A, TCN1, TESC, TFF1, TFPI2, TGFA, TMEM158,
TNFAIP3, TNFSF10, TNNC1, TP63, TPD52L1, TPK1, TRIB2, TSC22D1, TSPAN7, TSPYL5, TUBB2A, UCHL1, VAT1, VSNL1, VTCN1, WIF1, ZBTB16, ZFPM2
